Set: 7d IM
Species: Rattus norvegicus
Database: Enrichr library TG GATES 2020
Set type: genes differentially expressed in rat or human cells and tissues after a compound
Resource: https://toxico.nibiohn.go.jp/english/

Genes (423):
Cpne8, Fndc4, Rassf7, Slc44a1, Tmem176b, Gja4, Cd38, Ccnb2, Dbt, Dyrk2, Tkfc, Cdca3, Lbp, Fgr, Slc17a1, Haus4, Zdhhc18, Me1, Zfp518b, Lims2, Cdk1, Myl9, Cfd, Tfrc, Ndrg2,
Jak3, Heatr4, Hsd11b2, Cd86, Pex19, Pcsk5, Arhgap30, Psmf1, Cd74, Cyb5r3, Plek, Mdp1, Cmc1, Fxyd1, Gstk1, Tubb4b, Cgref1, Nr1d2, Entpd5, Anxa3, Zfp36l2, Pls1, Kif11, Nfkbiz, Nid2,
Ppia, Fga, S100a9, Pgk1, Foxm1, Zbed3, Ggact, Kif22, Serpina3c, Trim37, Npdc1, Popdc2, Acadsb, Stom, Serpina11, Retreg1, Jam2, Mif, Ciita, Znrf1, Acly, Fkbp4, Adipor2, Nusap1, Adora2a,
Krt19, Cmbl, Bcl6b, Rnd2, Csrp1, Esco2, Pxmp4, Arpc1b, Fbxo17, Lcp1, Trim59, Nos1ap, Rnaseh2c, Myorg, Kynu, Pygl, Mki67, Steap4, Il1r1, Idh2, Shcbp1, Scly, Mid1ip1, Hmmr, Igfals,
Bmpr2, Kif16b, Osbpl11, Lima1, LILRA3, Csf3r, Fermt3, Serpina3n, Slc26a1, LOC100909491, Tkt, Ethe1, C4bpb, Copg2, Gsr, Mab21l3, Clec9a, Nceh1, Mcrip2, Phlda3, Akr1c8, Mturn, Hps3, Fastkd5, Ltc4s,
Cdkn2c, Cryz, C1qb, Serpinb1a, Ect2, Gfra1, Arhgef19, Pklr, Sirpa, Clybl, St3gal4, Zan, Plin2, Serpina3l, Card14, Wfdc21, Tmem38b, Tbl1x, Gulo, Tgfb3, Nudt12, Acp3, Nrep, Tmem176a, Casp1,
RT1-Db1, Tspo, Cdca8, Cyp4f1, C1qc, Tlcd4, Pcdh17, Lrrn3, Il6st, Ccnb1, Gnat1, Orm1, Kifc1, Siae, Acsbg1, Sarm1, Rbp7, Prxl2b, Mgmt, Tnfrsf21, Slc23a2, Magix, Mro, Dgkq, Cacybp,
Cd68, C1qa, Racgap1, Slc39a14, Per2, Veph1, Tppp, Slc34a2, Spc24, Cenpf, Sema4a, Gclm, Napsa, SMS-PS, Ctss, B3galt4, Myo18a, Fbln5, Fmnl1, Capg, Pclaf, C1rl, Ppat, Zfp426, Akr1e2,
Nadsyn1, Senp7, Nrp2, Stac3, Gbe1, LILRB4A, Gm2a, Ncf1, Prc1, Knstrn, Nfam1, Atpaf1, C1S1, Spon2, Vav2, Myo1d, Hyou1, Fads1, Dsc2, Cyba, Ephx2, Snapc2, Ppp1r3b, Mbnl3, Tlr7,
L2hgdh, Gmfg, Sord, Hck, Zscan5b, Ptgr1, Junb, Ces1c, Igfbp3, Slc13a3, Cenpk, Pltp, Fcgr3a, Inhba, Top2a, Fkbp11, Itgal, Vopp1, Lin7a, Adap1, Itgb2, Fahd1, Ephx1, Cdc20, Mt2,
Mccc2, Nrip1, Il7, Sdf2l1, Ube2g2, Nampt, Eprs1, Palmd, Abcc8, Srsf1, Ptprd, Itgam, Mgst3, Cxcl9, Fcer1g, Gclc, Acer2, Dlgap5, Pck2, Dmac2l, Cdca2, Ube2c, Eps8l2, Cenpw, Pls3,
Armc9, Mrps9, Fgl1, Igsf6, Adgre1, Nherf1, Cgn, Arhgap18, Tjp1, Hsd17b10, C1qtnf1, Lrat, Bkgd, Irs2, Ptpn1, Dnaaf9, Mgll, Jund, Nim1k, Echdc3, Gas6, Edil3, Lcmt1, Cpt2, Gpr146,
Cdk14, Pbk, Wfdc18, Eeig2, Ankrd50, Khk, Map3k8, Bbox1, Lactb2, Ndufaf1, Pla2g2a, 2810025M15Rikl, Abcc2, Rbl1, Xpnpep2, Tnfrsf1a, Slc7a7, Tcf19, Tubb2a, Akr1c3l1, Ezh2, Lypd8l1, St13, Ptpn2, Nnmt,
Ednra, Tnfaip8l1, Rassf6, Myo1f, Scg2, Lama3, Nfe2l2, Gas2, Cd163, Acad9, Kif20a, Rhobtb1, Adtrp, Hgfac, Acat1, Slfn2, Rb1, Spc25, Aldh5a1, Tfr2, Ca3, Csf1r, Cacna1f, Vxn, Uroc1,
F5, Banp, Csf2rb, Herc3, Aurka, Ankh, Adcy4, Vcl, Sack1d, Plxnb1, Rpa1, Trim47, Sec11c, Ces1e, Ssr1, Mad2l1, Rhbdf2, Cdip1, Reg3b, Arsk, Plk2, Dusp1, Nckap1l, Ptpn3, Prss23,
Evc, Acot13, Thbd, Rbfa, Fmo1, Upp1, Gjd3, Fstl1, Lonp2, Ccna2, Atp8a1, Lurap1l, Clcn5, L3hypdh, Cyp17a1, Gramd4, Dut, Adnp2, Dpp4, Ccnd1, Il1rn, Selenbp1, Cd53, Cybb, Dynlt3,
Stat3, Elovl5, Arhgap42, Abca3, Arl6ip1, Srxn1, Pglyrp1, Ddc, Lrg1, Ythdf2, Cyb561, Cdc42ep3, Pm20d2, Cks2, Pf4, Isyna1, Cars2, Cyp4f6, Cbr4, Myo9a, Prkar2a, Tmem35b, Ano7
